Gene list: SEC61G
Species: Homo sapiens
Database: Harmonizome dataset CM4AI KOLF21J CRISPRi Gene Perturbation Atlas
Description: Sec61 gamma subunit. The Sec61 complex is the central component of the protein translocation apparatus of the endoplasmic reticulum (ER) membrane. Oligomers of the Sec61 complex form a transmembrane channel where proteins are translocated across and integrated into the ER membrane. This complex consists of three membrane proteins- alpha, beta, and gamma. This gene encodes the gamma-subunit protein. Alternatively spliced transcript variants encoding the same protein have been identified. [provided by RefSeq, Jul 2008] (NCBI Entrez Gene Database, 23480)
Set type: gene perturbation
Association: gene-gene perturbation associations by differential expression of gene A following perturbation of gene B
Measurement: gene expression by RNA-seq

Increased expression (408):
ID3, DBP, DEF6, ACP5, TOR3A, TICRR, ADAMTS4, RASL11B, MYD88, ENTPD5, MECOM, EPOR, ETAA1, CTSB, COPS7A, CHRM2, XKR8, ZNF783, PPM1N, RASEF, P4HA2, TBC1D19, TOMM20L, FRMD8, ZNF684,
MAPK7, TNC, FBXO43, MYOZ3, DLL3, TDRD7, WDR17, PAQR9, STAB2, CFAP144, RHBDL2, ACOT6, ZNF285, MRGPRF, BCHE, TRMT10A, LRRC27, ZNF114, CHPF, PFKFB4, PARP12, ZNF454, ZNF304, TMC4, APOBEC3C,
PPFIA3, CPS1, HAS3, TSPAN12, ZNF584, PIP5KL1, DCAF4L1, P2RY2, NXPH3, MEP1B, CCPG1, ZNF461, SLC16A13, MOCS1, ADAMTS9, BTN3A2, RASL10A, SOX8, MAPRE3, ADAMTS5, AKT1S1, SACK1G, NR1H3, SOX9, AIP,
NPPC, XPNPEP2, ENPEP, SLC6A2, ZNF469, FSCN3, SHISA5, ELK1, RGPD1, KCNIP2, KHDC3L, SERPINF2, SMIM3, GPD1L, OR6A2, TTLL9, ERLIN1, DPPA2, PCGF5, PCGF1, ZNF696, NAPB, C1orf146, ADAMTSL2, PNMA2,
ZNF311, ZBTB49, SGPP2, CCDC69, MATK, MEF2C, SULT1A2, ZNF157, FNDC7, SLC30A3, C1GALT1C1, CROT, SLC23A1, CRYL1, LYNX1, ARHGEF12, MRO, ABHD14B, DPP7, MNMIP1, ELOVL1, GOLGA6L10, FKBP2, GRAMD1C, EFNB1,
ZNF77, FIMP1, CEACAM1, LPIN3, VWA5A, SPATA21, CMKLR1, ACTL6B, EMILIN2, ZSCAN30, LMNTD1, UTF1, GIPC2, ELFN1, MINAR1, PJVK, ACP4, TMEM272, OR52P1, ANKRD42-DT, CIMIP7, SPMAP2L, ATOSB, GATD3, TMEM35A,
SLC7A14, RUSF1, PNMA8A, SEPTIN5, HEXD, OTULINL, LOC122539214, NOTCH2NLA, SPMIP4, REP15, TAS2R31, IRF1, FAM43A, PRRG4, CBLN1, TMEM234, STYK1, DTX3, CGREF1, MBD6, ACHE, MTNR1A, ST8SIA3, PTPRR, NKX3-1,
SPSB1, ATP13A4, PCDHGA10, CATSPERQ, SCRG1, DRAXIN, LCTL, TOE1, PNPLA8, GDF3, CCDC102A, COX8C, RFXANK, ZBTB21, KIFAP3, CP, PPOX, FIZ1, SMIM10L2A, PDE1A, ADGRB1, ADGRB2, GMPR, SLC10A1, HSF2BP,
SBSN, HSH2D, XG, HSPA1L, TADA2B, MAPKBP1, C12orf60, PRSS3, AQP3, RGS11, ZC3H10, SMIM24, MCAT, LIMCH1, ENTPD3, GABRR3, PROSER2, SLC6A11, WFDC1, ENOX1, JAK3, PAMR1, TCEA3, SRRM5, TMEM52,
WDR72, ZFP69, ACSM1, ACSM3, FZD4, AMFR, SLC24A1, ELN, TMEM150C, ATP6V0A4, NANP, NDFIP2, CCDC88B, HS3ST1, NBPF9, CMTM1, ONECUT1, BCKDK, TMCC2, ILF2, KCNA2, RASA4, CALY, DCX, LYPD1,
BCL2L10, LHX8, C14orf119, PDE11A, PTCH1, LY6G6C, ENTPD6, DDIT3, ZNF837, RAB33A, SYT3, SYT7, DEXI, DAPL1, CTSK, MAP6, HLA-DQA1, CCDC106, KLK4, GALNS, NID2, NFKB2, CCDC73, ZNF276, GADD45B,
GPR61, STRA6, SCUBE3, SMIM18, EPHA7, IGSF6, USP35, ABCB9, SPATA45, TOMM20, ARHGEF25, NTNG2, OSMR, TBXAS1, NBEAL2, ITIH2, ITIH4, GRIK1, CSNK2A3, PYGM, FOXO6, AGPAT3, CLCNKA, PGBD2, BMP7,
CRELD1, SELENBP1, ZNF568, MAST3, GMPPA, ZNF30, MAP3K5, RUMY2, RHOB, BSPRY, DCLRE1A, RHOV, MAFB, PLCE1, SLIT1, GPRASP1, METTL16, DGAT1, MTURN, MPL, RHOU, POU3F1, DDX27, SCN3B, F13A1,
SLITRK5, PTK6, CDK15, CHRM4, SMG9, POTEJ, MMP21, FSTL3, RASL12, CDC50B, PAOX, COCH, ADH4, SULT1C2, CCDC74A, C4orf33, ACOT12, TICAM2, CCDC88C, ZWILCH, STRN4, TMEM219, USP37, PUS7, CD2AP,
SCUBE1, USHBP1, GATAD2B, POP1, NGF, UBE2Z, TRIM24, SRM, CBFA2T2, GDI2, CHST3, IAPP, IMPDH1, DEGS2, TMCO4, FOS, HDAC6, TP53I13, COQ10A, DNALI1, C2CD4C, PVR, CADM4, PLAC8L1, C8orf82,
PLEKHA2, KCNJ14, IER5, NFATC3, KBTBD6, SOCS6, ZBED8, MXRA7, ZNF621, BLOC1S1, SCNN1A, TNPO3, SNRPA, UGCG, AUP1, SLC22A15, PHF19, TRO, PMEL, ZBTB5, TFE3, GPR158, MRC2, SCN5A, KRI1,
DVL2, SLC37A1, CDC25B, SUPT20H, FCGRT, RALA, SNRPE, ACOT7

Decreased expression (219):
GSTO1, PCCB, FAM149B1, NDUFAF5, ZKSCAN5, E2F4, PGLS, SLC24A3, BAX, INTS1, HUNK, DIPK1B, PLEKHO1, ADCY5, UPRT, KLHL28, ZNF830, SNX19, SSB, CCSER2, MARVELD3, DERL2, RAD51, WDR6, RYR3,
SAAL1, FHDC1, UGT8, ITM2A, BECN1, ZCCHC4, IQCK, KLHL29, NOP58, GMNN, SLC39A6, FUNDC1, TMEM63B, WDR70, SF3B4, RPS15A, TFB2M, PDPK1, KDSR, HSPBP1, SKA3, CTSL, CEP162, ZC3HC1, CEP290,
CPEB3, FANCF, TYW3, GPSM1, SLC2A8, NOC4L, VPS26B, ARFIP2, ARRDC3, C2, FAM13C, ZNF692, ZNF691, SLC43A1, RTL10, CLBA1, PRPS2, RNF135, SLC37A4, KLF13, DNAAF11, DDX20, NMNAT1, MTMR10, TNFAIP1,
MTFR1L, PRMT8, RILP, ARAP2, ADGRE2, CEP63, ZNF506, DNAJC6, AKAP5, FGD3, NEXN, NDRG2, PCDHB2, WFS1, UBXN6, TMCO6, LTBP3, LRRC37A, PRTG, PEX6, NAGA, MAN1B1, RABL2A, PIGX, DMAP1,
ZMAT1, SYAP1, ZNF75D, KIFC2, PLA2G4A, RASGEF1C, TMEM169, ZNF674, NRN1L, HSPD1, ACSM6, WDFY3, ZP3, BAIAP2, LRRN3, BAP1, KIF16B, DNASE1L1, ZNF335, SH2D4A, ZNF334, HSPA14, LRRC14, SCN9A, PUS3,
TSPEAR, FBXO10, PSEN2, EFEMP1, SAYSD1, BCLAF1, KDF1, CDC42EP2, MAFK, AOC2, CLHC1, DCC, NCAM1, POT1, IL23A, NINL, ATP5MF, RBBP9, LPCAT4, CNEP1R1, CIBAR1, SPICP3, LRRC23, CD47, CHRNA7,
SEMA4C, ZNF227, DONSON, PM20D2, TRIP13, ZNF510, YJU2B, SLC12A7, MTSS2, SERPING1, RABIF, ZNF232, TBC1D12, SPP1, POLR3C, SGTB, UTP14A, KHK, USH2A, TBC1D22B, VPS39, HSCB, IL34, ARHGAP22, USP21,
KNSTRN, ALMS1, MDH1, DPP6, SNX3, LAMA2, ITPRIP, HAUS5, SHLD1, FAM216A, CLK2, MICA, LIN7A, DCDC2C, PPIL2, CCDC93, GABRP, ZDHHC18, RPS24, SDHAF3, KLHL36, SLC25A32, KDM3A, RNPS1, ACOT9,
ANXA5, SLC39A11, COPS6, UBE2L3, CNBP, KLF12, EDNRB, ZNF664-RFLNA, MED6, VPS33A, CLEC2D, KRABD4, C17orf75, DHRS12, ERP44, USP1, MAPK1, SLC25A17, PGS1
